Set: Endoplasmic Reticulum Aggregation Amyloidgenic GSE98580 1
Species: Homo sapiens
Database: Enrichr library RNAseq Automatic GEO Signatures Human
Study: GSE98580
Set type: genes differentially expressed between conditions of a GEO RNA-seq study

Up-regulated or higher (250):
MGAM2, DNAI4, SGK2, SRP9, SFTPB, TRA2B, EPPIN, PCGF5, FERMT3, RP11-159D12.5, CTC-487M23.8, CREM, PDIA4, MIER1, SGPP1, PMAIP1, VAMP7, CH17-296N19.1, SEL1L, MTRNR2L8, MSANTD3-TMEFF1, SELPLG, TTC33, STK38L, BMI1,
DNAJB11, CDKN2AIP, NFXL1, ZNF367, CPSF6, ZCCHC7, ANKDD1B, MRPL42, WFIKKN2, IPCEF1, RP11-566K11.2, TLK1, CREBRF, PLA2G4C, TRAM1, BUD31, SLC16A3, NEB, IFRD1, FSD1L, DCAF4L1, SLC3A2, RELB, SLC7A9, SLC6A13,
CCNL1, SEC24D, CASS4, CLOCK, C1S, UBE2E1, RP11-468E2.1, CH507-338C24.2, TNR, HERPUD1, THAP1, WDR43, CCT6A3P, TRIM39-RPP21, SH2D3C, H4C5, ANKRD26P1, RSRC2, ARL8B, ZNF596, RGS17, DNAJB9, SCOC, PKD1L1, UCP3,
SBSN, CEP95, ALDH8A1, ZNF430, ZCCHC8, LRRC66, RP11-173M1.5, ALLC, FRS2, DNAJC3, EPC2, ZBTB20, TMED5, ERO1B, ZNF92, ZBTB21, ATF1, FNDC3B, EGR1, SLC25A46, APLF, ANKRD1, JUN, ZBTB2, RNF138,
GPATCH2, SLC6A4, MGAM, CCNP, CACNA2D1, COL20A1, EIF5, KRT222, RAB30, SMN2, PPP1R15A, IKZF5, MYH3, CREB5, ADPRM, GLYAT, PCGF6, NPR3, AP000275.65, FAM3C, NHLH1, PTBP2, RAB5A, THAP2, DDR2,
ALPK3, SETD2, MANF, ASNS, C3orf38, CFAP43, CYCS, GOLGA6A, ALDOB, SLC13A3, TRIM74, GCM1, ZC3H6, LSMEM1, CYP27A1, AQP1, AC093616.4, GOLT1B, RCN2, NDUFC2-KCTD14, NCOA7, AEBP2, NPIPB7, H2BC5, RNF217,
ZRANB2, SNRNP27, KIAA0825, UBE2B, DUSP16, GNG10, HSPA5, LYSMD3, NPIPB6, CCT6A2P, ADCY10, IMPA1, TMA16, RBM7, C19orf18, CACNB4, CD164, CHMP2B, FRMD3, XBP1, FUT3, DNAJC25, CAAP1, UBE2W, EPC1,
SLC6A12, ARRDC3, VWCE, IL16, YAF2, MYH15, CTD-2021K4.1, MRC1, SCG5, GABPA, CH507-236L23.2, PPP1R2, SRSF11, SIRT1, CHD2, ZCCHC10, DNAH10, MEF2A, GULP1, TMEM119, ACRV1, TAF1D, HSP90B1, PCNP, DNAH17,
AP1S2, HYOU1, NAA16, TMEM236, RP11-598P20.5, SLC7A11, INO80, DNAJC25-GNG10, RP11-1275J23.3, NPC1L1, AZI2, TAT, ROCK1P1, IQCH, MTRNR2L1, SLC22A1, DDIT3, DMGDH, CMPK1, RBM39, GABRR2, CCDC170, UBL3, SCML1, UBE2D1,
FGF21, ZSCAN12P1, VCPKMT, SEC24A, ZNF680, CLIC4, CLK1, LRRC39, KLHL28, TAF1A, ZNF432, SNX16, CNOT2, AGL, POLR3G, ZFAND6, MZT1, MBNL2, CCDC144CP, ANKRD13C, TMEM263, EIF2AK3, ZBTB38, DR1, ZNF654

Down-regulated or lower (250):
TUBA5P, RP11-551L14.7, ORAI3, ZNF316, CHST12, ARL17A, FAM124A, SEMA4F, TPPP, TNFRSF25, SMYD4, GPR161, HMX1, CAND2, ASPA, CDON, PCYOX1L, JPH3, SIX2, TBC1D29P, TRERF1, DHRS1, CRIP2, MYPN, FZD4,
PGPEP1, ARMC12, TUBA3D, IRX4, MGAT4C, MDGA1, TRAF1, TP73, PHLDB1, ZBTB8B, CTD-2583A14.10, ABCA2, SH3TC1, HCAR1, LHFPL4, RCN3, DFFB, IGFBPL1, METRN, RIMBP3, INAVA, RALGPS1, FSCN2, KIAA1217, CHDH,
RTL10, CLDN3, ANKRD39, VSIG10, RP3-337H4.6, GIPR, DNAJC22, LPCAT1, ENO2, ZNF696, CBX2, SFXN3, SOX3, AC243734.1, PCDHGB5, IKBKE, ATP8B2, STAG3, CLN8, SMIM43, ATXN7L3B, TJP3, PKD2L2, ANKRD9, INO80B-WBP1,
P2RY8, JRK, ANK1, HAP1, TNS1, TSSK5P, NEU3, SLC27A1, TUB, KANK4, MRI1, PAQR4, STUM, BRI3BP, CCDC183, MAP3K15, AP5B1, RP11-178C3.8, COL5A1, TEX22, PCP4L1, ZBED1, DHDH, ITGB3, VWA1,
TM6SF2, ALS2CL, OBSCN, ALG1, PLXNB3, GRAMD1B, CASKIN1, FBLL1, IGDCC4, ADAT1, C22orf39, IL17RC, LOXL1, TMCC2, NPHP3-ACAD11, NEURL1, SLC36A1, AS3MT, TMEM120B, FZD10, MOGAT3, CAMKV, SPEG, CPT1A, CYB5R5,
KNDC1, ARRB1, SEC14L6, RTL6, ABCB6, LRRC37A17P, SP6, MYZAP, AC073333.1, EFNB3, ALX3, LRATD1, ICAM4, SACK1H, NKD1, RP11-111M22.2, SNPH, MIR1199, ZNF514, CYP26B1, TCF19, FUT4, NPTX1, PYGO2, H6PD,
FBXO46, ICOSLG, PRXL2B, HPCAL4, CCDC9B, SMAD6, PIK3C2B, PRRT3, PPM1F, WASH5P, MYORG, ABCG4, PPP1R16B, CYB561D1, RP11-235E17.2, KCNC4, KISS1R, PTRH1, ADCY6, NOTUM, N4BP3, PRR29, RAD51D, ASPDH, TSPAN14,
MAVS, CDHR1, INKA2, RP4-657E11.10, TSPYL3, SYDE1, KLK10, UGT3A2, OR13E1P, ABCD1, MEGF8, SNN, UAP1L1, LFNG, LINC02693, EPPK1, ASB1, DND1, CTC-459F4.6, PELI3, DAAM2, KLF14, FRMD8, SMIM11, RPL13AP5,
ATOH8, HAGHL, DCLK2, OPA3, EPHA10, AF111168.1, TSACC, GLI2, PASK, PTPN18, ABCA7, FMN1, ASPNAT, OPRD1, GTF2H2C, CDH3, PAPLN, GRIN1, ISY1-RAB43, TTLL2, AMER1, GFI1B, ZNF814, E2F2, GRAMD4,
GALNT6, UPK3BL1, ZNF530, RASGRP2, CSPG4P5, MYH14, BMERB1, FGFBP3, ECHDC2, CHRNB4, GAREM2, MEX3D, CATSPER2, PIK3R2, ICMT, PRSS8, HLA-DMB, PHETA1, FKBP9, ADGRB2, CGB7, CAMK1D, PRDM11, ZNF837, LHX4
